Set: PPFIA3
Species: Homo sapiens
Database: Harmonizome dataset CM4AI KOLF21J CRISPRi Gene Perturbation Atlas
Description: protein tyrosine phosphatase, receptor type, f polypeptide (PTPRF), interacting protein (liprin), alpha 3. The protein encoded by this gene is a member of the LAR protein-tyrosine phosphatase-interacting protein (liprin) family. Liprins interact with members of LAR family of transmembrane protein tyrosine phosphatases, which are known to be important for axon guidance and mammary gland development. Liprin family protein has been shown to localize phosphatase LAR to cell focal adhesions and may be involved in the molecular organization of presynaptic active zones. [provided by RefSeq, Jul 2008] (NCBI Entrez Gene Database, 8541)
Set type: gene perturbation
Association: gene-gene perturbation associations by differential expression of gene A following perturbation of gene B
Measurement: gene expression by RNA-seq

Increased expression (220):
CHRM4, STX11, FGR, ANXA1, GBA3, PCDHGB3, TGM2, RANBP3L, TREH, HKDC1, CELA3B, CXCR2, APOBEC4, MIP, TMEM121, C3AR1, IRAG2, SST, MEIS1, TREML1, OR52A5, SPAG8, CELF6, ADRB2, TMEM132C,
RAX, FAM9B, MELK, IGFL3, GJB5, CARD16, LRRD1, TNFRSF13B, TMPRSS11F, MS4A6E, KCNU1, OR5K3, KCNE4, TAS2R13, ZNF467, SMIM5, OR13C3, HCRTR2, SPINT3, RSPO1, MPL, BMP5, C21orf140, KRT24, SPACA3,
OIT3, PNMA5, SSTR1, PI16, PPIAL4H, SLURP2, ROPN1B, HTRA4, STMN4, KRT81, SPATA31H1, SAG, ASB4, MAB21L4, MINAR2, GNG5B, GLYATL1B, TUBB8B, ARMH2, PPDPFL, CATSPERZ, BNIP5, RTL9, WNT16, FCMR,
TSPAN1, CDSN, TLR7, C11orf24, OR6C4, TUBA3E, PTPRC, PCDHA2, ATP13A4, BARX2, SAMD11, SPATA25, SPATA22, KHDC1L, ZNF705D, CNTN6, SOAT2, FGFBP1, FMR1NB, SPDYE6, LRRC24, RNASE11, ANKRD61, CLRN2, CNTF,
NIM1K, KCNK3, VAX2, SLC25A52, CA5A, PRSS55, TOPAZ1, PLGLB2, USP17L7, GH1, CHRM1, GPBAR1, MAPK8IP2, SLC6A13, CPA2, FAM209A, VMO1, EVI2A, LMX1A, CAPSL, DEFB135, SLC25A31, GSC2, ALDH3A1, PENK,
GPR62, PRSS38, TH, OCM, TTC16, P2RX1, SAXO3, VWA3B, SDSL, ASCL3, SOST, TPH1, WFDC13, RBP4, ZC3H11B, OR14A2, GALNT5, CD34, SSX1, ZPLD1, RNASE7, SGCA, PCDHGA12, RBM45, ZNF396,
PLPP4, ARR3, NIBAN3, LONRF1, TRPM1, NUBP1, ZNF573, TMED3, GCC2, RGS22, UBOX5, PKIG, TRAPPC11, SYNRG, NAPEPLD, SEZ6L2, NKAIN4, ACOT11, CRY1, MREG, CHN2, HP1BP3, JAK1, ALDOC, USP26,
MRPS25, STX5, INPP5B, VLDLR, DCAF16, HIC2, CFAP57, TSC1, PFKFB2, PEAK3, POLG, DYNC1I1, IL1RAPL1, ZNF518A, TRMT2A, IFRD1, CP, TPBG, NIN, PIN4, LRRC2, GORASP1, TSTD2, TNFSF9, C1R,
STRN3, SHISA9, NARS1, RFWD3, NFE2, LOC112694756, ECPAS, ZNF670, NES, ARHGAP35, PLOD2, DBN1, POLD3, EFNA4, HYKK, WNK3, POLR3B, RIOX1, PARD3B, ZNF333

Decreased expression (113):
FRAT1 EFCAB8 MXRA5 HCN4 SHC4 TNFAIP6 SOX7 BLOC1S3 SLC26A7 ASPG IL16 RIMS2 SEMA3G C1QTNF1 CD8A UROC1 ALLC NKPD1 DEFB134 CCDC82 ACTL8 FAM167A CARD18 KCNMB1 GPR26
FLI1 CXCL2 TDRD6 SRL ISM2 OVCH2 NR0B1 GNG3 QRFP CNR1 CLEC4G LRRK2 C2CD4B PCDHGA7 P2RY13 MYPN CTXN2 CFAP61 EPHA5 ATP5MGL SLC38A3 GATA2 ARHGAP20 EDN1 H4C14
MAMDC4 PRDM7 AMIGO1 EPC1 GPR156 MT1X PRDM1 MACO1 ZFYVE19 PROKR2 TUFT1 PAK2 EQTN THYN1 ARHGAP27 CENPV LEKR1 GLYR1 SYN2 ULK4 WDR20 SGMS2 ZNF641 STEAP1 LAMA4
LINC02798 TULP4 ATF2 SOX13 LURAP1 NUCLEOLIN ARFGEF3 COG3 CCPG1 YLPM1 TMEM203 BORCS6 RILPL1 ARL5A TMEM106B CDA CCDC24 RSPO4 SCAF4 OTUD5 MYCN OSMR PNP TMSB15B SLC23A1
COL9A1 SCN3B MAGEA4 PSMG1 AFP BRMS1 TIGD1 POLR3D IGDCC3 PPIA SFXN4 TFR2 CDC45
